# LJP006 MCF10A 3H-GSK-1904529A-0.12

Organism: Homo sapiens
Source: Enrichr library LINCS L1000 Chem Pert
Set type: genes differentially expressed after treatment with a drug or compound
Resource: https://clue.io/

Up-regulated or higher (44):
- ABCC3 (ATP binding cassette subfamily C member 3)
- ALOX5 (arachidonate 5-lipoxygenase)
- BCL6 (BCL6 transcription repressor)
- BTK (Bruton tyrosine kinase)
- CA12 (carbonic anhydrase 12)
- CD24 (CD24 molecule)
- CDKN1B (cyclin dependent kinase inhibitor 1B)
- CRLF1 (cytokine receptor like factor 1)
- CTSH (cathepsin H)
- CXCL13 (C-X-C motif chemokine ligand 13)
- DLD (dihydrolipoamide dehydrogenase)
- GJA1 (gap junction protein alpha 1)
- H2BC5 (H2B clustered histone 5)
- HLA-DQA1 (major histocompatibility complex, class II, DQ alpha 1)
- HLA-DQB1 (major histocompatibility complex, class II, DQ beta 1)
- HMGB2 (high mobility group box 2)
- HOXA5 (homeobox A5)
- ISG20 (interferon stimulated exonuclease gene 20)
- LPAR6 (lysophosphatidic acid receptor 6)
- MDK (midkine)
- MEIS2 (Meis homeobox 2)
- MGP (matrix Gla protein)
- MS4A6A (membrane spanning 4-domains A6A)
- MTUS1 (microtubule associated scaffold protein 1)
- NMU (neuromedin U)
- NPDC1 (neural proliferation, differentiation and control 1)
- NUPR1 (nuclear protein 1, transcriptional regulator)
- PLCB1 (phospholipase C beta 1)
- PLPP3 (phospholipid phosphatase 3)
- PRDX2 (peroxiredoxin 2)
- RGS13 (regulator of G protein signaling 13)
- SELENOP (selenoprotein P)
- SESN1 (sestrin 1)
- SKAP2 (src kinase associated phosphoprotein 2)
- TCF7L2 (transcription factor 7 like 2)
- TCFL5 (transcription factor like 5)
- TCN1 (transcobalamin 1)
- TFPI (tissue factor pathway inhibitor)
- TLE1 (TLE family member 1, transcriptional corepressor)
- TSC22D3 (TSC22 domain family member 3)
- TXNIP (thioredoxin interacting protein)
- VCAN (versican)
- VGLL4 (vestigial like family member 4)
- ZHX2 (zinc fingers and homeoboxes 2)

Down-regulated or lower (41):
ACTN1, BEX3, CCN1, CEACAM6, DDX21, EGR1, EGR2, ENC1, ENPP4, FBP1, FEZ1, FHL1, FN1, FOS, FOSL1, G0S2, GNA15, GPM6A, GSDME, HBEGF, HCAR3, HOMER1, KAZN, KIF5B, LCP1,
MAP7, MGLL, MICAL2, MXRA7, MYB, MYLK, NRG1, PHLDA2, POLG2, SACS, SCGB1D2, SCGB2A2, TPD52, VIM, WSB2, ZMYM2
